# BRD-K44100512_KIN001-043_MCF7_24_h_1.11_um

Organism: Homo sapiens
Source: Harmonizome dataset LINCS L1000 CMAP Signatures of Differentially Expressed Genes for Small Molecules
Set type: small molecule perturbation
Association: gene-small molecule associations by differential expression of gene following small molecule perturbation
Measurement: gene expression by L1000 assay

Increased expression (39):
AREG LEF1 ARHGAP6 RELB ABCC3 NQO1 HMOX1 BAG2 MSX1 ID1 DDIT4 GOLGA8A IGF2BP3 PHYH CXCL8 SULT1C2 RAP1GAP TXNRD1 CYP1B1 WNT5A MMD PPARG FAH LDHB FZD7
IKBKB SPAG4 TSKU SPON2 TIPARP NTRK2 PYGL COL15A1 SFRP1 TRIM2 CXCL5 MAP1B DST MLLT11

Decreased expression (51):
- CREB1 (cAMP responsive element binding protein 1)
- C14orf132 (chromosome 14 open reading frame 132)
- PNMA2 (PNMA family member 2)
- ALCAM (activated leukocyte cell adhesion molecule)
- CHI3L1 (chitinase 3 like 1)
- AMOTL2 (angiomotin like 2)
- PTGIS (prostaglandin I2 synthase)
- BCL6 (BCL6 transcription repressor)
- TENT4A (terminal nucleotidyltransferase 4A)
- TGFB3 (transforming growth factor beta 3)
- CAPN2 (calpain 2)
- CD200 (CD200 molecule)
- BCL2 (BCL2 apoptosis regulator)
- PAPSS2 (3'-phosphoadenosine 5'-phosphosulfate synthase 2)
- HPGD (15-hydroxyprostaglandin dehydrogenase)
- GNAI1 (G protein subunit alpha i1)
- SPDEF (SAM pointed domain containing ETS transcription factor)
- PTPRE (protein tyrosine phosphatase receptor type E)
- FCN1 (ficolin 1)
- LOXL1 (lysyl oxidase like 1)
- HLA-DQA1 (major histocompatibility complex, class II, DQ alpha 1)
- ALAS1 (5'-aminolevulinate synthase 1)
- TNNT1 (troponin T1, slow skeletal type)
- 1060P11.3
- LXN (latexin)
- ST6GALNAC2 (ST6 N-acetylgalactosaminide alpha-2,6-sialyltransferase 2)
- TFF3 (trefoil factor 3)
- DICER1 (dicer 1, ribonuclease III)
- IFITM3 (interferon induced transmembrane protein 3)
- SELENBP1 (selenium binding protein 1)
- PRUNE2 (prune homolog 2 with BCH domain)
- EXPH5 (exophilin 5)
- SLC1A1 (solute carrier family 1 member 1)
- ALDH3A2 (aldehyde dehydrogenase 3 family member A2)
- PSIP1 (PC4 and SRSF1 interacting protein 1)
- KRT19 (keratin 19)
- H3-3B (H3.3 histone B)
- CD93 (CD93 molecule)
- ENPP1 (ectonucleotide pyrophosphatase/phosphodiesterase 1)
- ESR1 (estrogen receptor 1)
- SPP1 (secreted phosphoprotein 1)
- DAPK1 (death associated protein kinase 1)
- UGDH (UDP-glucose 6-dehydrogenase)
- RAB31 (RAB31, member RAS oncogene family)
- SCUBE2 (signal peptide, CUB domain and EGF like domain containing 2)
- CCND1 (cyclin D1)
- CD9 (CD9 molecule)
- PXDN (peroxidasin)
- MARCHF6 (membrane associated ring-CH-type finger 6)
- GBP1 (guanylate binding protein 1)
- KLK11 (kallikrein related peptidase 11)
